Gene list: Differentially Expressed Insoluble Proteins In Cerebral Cortex Of 12 Wk R6/2 Mice PXD004973
Species: Homo sapiens
Database: Enrichr library HDSigDB Human 2021
Set type: gene signatures collected for Huntington's disease research
Resource: https://www.hdinhd.org/

Genes (1316):
AAK1, AAR2, AASS, ABCB10, ABCB9, ABCF3, ACAA1, ACAD11, ACAD9, ACADSB, ACAT2, ACIN1, ACO2, ACOT9, ACP1, ACSBG1, ACSL4, ACSS1, ACSS2, ACTB, ACTC1, ACTG1, ACTL6A, ACTN2, ACTR5,
ACTR8, ACVR1B, ADAM11, ADAM23, ADCY9, ADD3, AFAP1L2, AGAP3, AGFG2, AGO3, AGPAT5, AHCYL2, AIFM1, AIG1, AK2, AK3, AKAP12, AKAP5, AKAP8L, AKAP9, AKR1B1, AKT3, ALB, ALDH18A1, ALDH1B1,
ALDH1L2, ALDH9A1, ALDOA, ALDOB, ALDOC, ALG10, ALG10B, ALG12, ALG5, ALS2, AMOT, AMPD2, ANAPC5, ANAPC7, ANGEL2, ANK1, ANK2, ANKRD26, ANKS1B, ANO10, ANXA5, AP1M1, AP1M2, AP3M1, AP5Z1,
APBA2, APBB1, APBB1IP, APEH, APEX1, APMAP, AQR, ARCN1, ARFGAP1, ARFGAP3, ARGLU1, ARHGAP21, ARHGAP23, ARHGAP44, ARL3, ARMCX1, ARPC1B, ARPC5L, ARPP21, ARRB2, ARSK, ARVCF, ASCC1, ASH1L, ASPH,
ATG101, ATIC, ATL3, ATMIN, ATP13A1, ATP1A1, ATP1A2, ATP1A3, ATP1A4, ATP1B1, ATP2B2, ATP4A, ATP5F1A, ATP5F1B, ATP5PB, ATP5PD, ATP6V0D1, ATP6V1A, ATP6V1B1, ATP6V1B2, ATP6V1F, ATP6V1G1, ATP6V1G2, ATR, ATRX,
AVEN, B4GAT1, BAG3, BASP1, BCAM, BCAS1, BCL11A, BEGAIN, BFAR, BICD1, BOLA2, BOLA2B, BPNT1, BRI3BP, BTBD17, BTBD8, C1QB, C1QBP, CA2, CACNA1G, CAMK1, CAMK1D, CAMK2D, CAMSAP2, CAMSAP3,
CAND2, CAP1, CAPZA2, CARS1, CASP8AP2, CAVIN2, CBLN1, CBLN2, CBLN3, CBR3, CBX8, CCDC167, CCDC86, CCDC88A, CCNL2, CCT2, CCT4, CCT6A, CCT6B, CDC16, CDC42, CDC50A, CDH13, CDH20, CDK5R2,
CDYL, CDYL2, CELF2, CELSR2, CEP170, CEP57, CEP68, CEP78, CERS1, CFAP410, CFL1, CHD5, CHD8, CHD9, CHERP, CHMP6, CHMP7, CHN1, CHORDC1, CHPT1, CHRM3, CISD2, CIT, CIZ1, CKB,
CKM, CKMT1A, CKMT1B, CKMT2, CLCN1, CLCN2, CLCN3, CLIC1, CLIC4, CLN8, CLPX, CLVS1, CLYBL, CMC2, CMIP, CMTM3, CMTM5, CNDP2, CNIH4, CNN2, CNN3, CNOT9, CNTN1, CNTN4, COCH,
COG1, COL5A2, COMMD10, COPG1, COPS7A, COPS8, COQ3, COQ8A, CORO1A, CORO7, COXFA4, CPPED1, CPQ, CPSF3, CPSF4, CRTC1, CRTC2, CSNK1G2, CSTF2T, CTC1, CTDSPL2, CTNNA2, CTSZ, CWC25, CYB5B,
CYB5R1, CYFIP2, CYP2D6, CYP2D7, CYP2J2, CYTH1, CZIB, DAB2IP, DACH1, DACH2, DACT3, DAP3, DBR1, DCAF1, DCAF8, DCBLD2, DCP2, DCPS, DCTN1, DCTN2, DCTN5, DCXR, DDAH2, DDO, DDX39A,
DEK, DENND2B, DENND6B, DERL1, DES, DGAT1, DHX36, DIMT1, DIP2A, DIP2C, DIPK1B, DIS3L2, DLG3, DMAP1, DMRT1, DNAAF9, DNAI1, DNAJA2, DNAJA3, DNAJB1, DNAJB4, DNAJC2, DNAJC7, DNAJC9, DNPEP,
DOCK9, DPP3, DPP6, DPP7, DPY30, DRG1, DSTN, DUSP10, DUSP28, DYRK1A, DYRK1B, DYSF, EARS2, EBF1, EBF2, EBF3, ECI2, ECSIT, EDF1, EED, EEF1D, EEF2, EEFSEC, EGFLAM, EHD1,
EHD2, EHHADH, EHMT2, EIF3F, EIF3G, EIF3I, EIF3M, EIF4E2, EIF4G1, EIF4G3, EIF4H, EIF5A, EIF5A2, EIF5AL1, EIF6, ELF2, ELFN1, ELMO1, ELOVL7, ELP2, ELP4, EMC1, EMC6, EMC7, EML3,
ENO1, ENO3, EPB41L1, EPB41L2, EPHX1, EPM2AIP1, EPRS1, EPS15L1, EPS8L2, ERC1, ERC2, ERI3, ERLIN1, ERP44, ESD, ETHE1, ETNPPL, EXD2, EXOC1, EXOC4, EXOC6, EXOG, EXOSC2, EXOSC9, F2,
F8A1, F8A2, F8A3, FADS1, FADS3, FADS6, FAM110A, FAM114A2, FAM241B, FASTKD2, FASTKD4, FBXL15, FBXL3, FBXO3, FBXO7, FCSK, FGF13, FIBP, FIP1L1, FKBP11, FKBP15, FKBP3, FLAD1, FLOT1, FLOT2,
FMC1, FMC1-LUC7L2, FMR1, FN1, FNBP1, FOXO1, FRG1, FRMD8, FRMD8P1, FRS2, FXYD1, G6PC3, G6PD, GAB1, GAB2, GAB4, GABBR1, GABRB2, GABRG2, GALK1, GAREM1, GARS1, GBE1, GBF1, GDA,
GDPD1, GGH, GGNBP2, GIGYF1, GIPC1, GJC3, GKAP1, GLG1, GLO1, GLOD4, GLRX, GLRX3, GLS, GLTP, GLUD1, GLUD2, GLUL, GNAL, GNB1, GNB2, GNB3, GNPDA1, GNPDA2, GNPNAT1, GNS,
GOLGA1, GOLGA7, GOLPH3, GOT2, GPAA1, GPATCH4, GPC1, GPCPD1, GPD1, GPD1L, GPD2, GPHRA, GPHRB, GPI, GPN2, GPR37, GPR37L1, GPR88, GPRC5B, GPRIN3, GPSM2, GPT2, GRAMD1A, GRB14, GRIA3,
GRIA4, GRIPAP1, GRPEL1, GSTT1, GSTZ1, GTF2E2, GTF3C3, GTF3C4, GTPBP10, GTPBP8, GUF1, GYG1, H1-5, H2BC13, H2BC5, HACD2, HACL2, HAPLN1, HBA1, HBA2, HBB, HBD, HBZ, HCN1, HCN2,
HDAC5, HDAC6, HDAC9, HDDC3, HEATR3, HECTD1, HIBCH, HINT2, HMGA1, HMGN2, HNRNPD, HNRNPDL, HNRNPF, HNRNPH1, HNRNPK, HNRNPL, HNRNPU, HP1BP3, HSD17B4, HSPA12B, HSPA14, HSPA5, HSPA8, HSPA9, HSPBP1,
HSPD1, HTRA2, HYLS1, HYOU1, IARS2, IFT122, IGBP1, IGBP1C, IGHG1, IGHG2, IGHG3, IGHG4, IGSF21, ILDR2, INA, INPP5E, INSRR, INTS13, INTS5, INTS6, INTS7, IPO13, IPO4, IPO8, IQGAP1,
IRF2BP1, IRGQ, IRS2, IST1, JADE3, JAK2, JAKMIP2, JMJD6, KANK3, KCNAB2, KCNIP3, KCNJ3, KCNT1, KEAP1, KIAA1549L, KIF17, KIF1A, KIF1B, KIF1C, KIF3A, KIF4A, KIF4B, KLC4, KLF13, KLHL22,
KNOP1, KRT16, KRT17, KRT23, KRT24, KRT25, KRT27, KRT28, KRT32, KRT33A, KRT36, KRT40, KRT72, KRT75, KRT8, KRT84, KRTAP15-1, KTN1, KYAT3, L2HGDH, LAMA2, LAMTOR1, LAMTOR2, LANCL3, LCP1,
LDB3, LDHA, LDHB, LDHC, LEMD3, LGALS8, LGALSL, LGI2, LGI4, LMOD1, LMTK1, LRCH3, LRCH4, LRRC40, LRRC41, LRRC7, LRSAM1, LRWD1, LSG1, LSM4, LTV1, LYSMD1, MACIR, MAD1L1, MAGED2,
MAGI2, MANBA, MAP1A, MAP2K4, MAPK10, MAPK8, MAPK8IP1, MAPK8IP2, MARCHF7, MARCKS, MARCKSL1, MARF1, MARK3, MARK4, MAT2B, MBD2, MBD3, MBNL1, MCCC1, MCCC2, MCTP1, MDH1, ME2, ME3, MECOM,
MECR, MED12L, MED16, MED19, MED23, MED31, MEPE, METAP1, MFN1, MGST3, MIF, MLF1, MLIP, MLLT1, MMEL1, MMGT1, MOB4, MOBP, MOGS, MON1A, MPDU1, MPP1, MRAS, MRC2, MRPL1,
MRPL11, MRPL14, MRPL15, MRPL20, MRPL28, MRPL3, MRPL37, MRPL43, MRPL45, MRPS2, MRPS33, MRPS9, MRTO4, MSANTD4, MSL3, MSN, MSRA, MT-CO3, MTA1, MTCL1, MTM1, MTMR1, MTMR2, MTMR7, MTMR9,
MTPAP, MTUS2, MVB12A, MVP, MYBBP1A, MYG1, MYLK, MYO18A, MYO9B, MZT2A, MZT2B, NACC2, NAE1, NAF1, NAGA, NAMPT, NAPA, NAPG, NAPRT, NASP, NAT14, NAXD, NAXE, NCBP2, NCBP2L,
NCEH1, NCK1, NCKAP1L, NCOR2, NDFIP2, NDUFA7, NDUFAF3, NDUFB10, NDUFB8, NDUFB9, NECAB2, NEK7, NEMF, NFS1, NGLY1, NID1, NIPBL, NME1, NME1-NME2, NME2, NME2P1, NME3, NMNAT1, NOC4L, NOL4,
NOL4L, NOL6, NOL7, NONO, NOP2, NOP9, NOS1, NOS1AP, NOSTRIN, NOVA1, NPC2, NPM1, NRF1, NRIP3, NSDHL, NT5C3A, NUBP2, NUDT12, NUDT16, NUDT3, NUFIP1, NUMA1, NUP155, NUP160, NUP188,
NUP210, OGA, OMP, OPA1, ORC5, ORMDL1, ORMDL2, ORMDL3, OSBPL11, OSCP1, OSGEP, OXNAD1, P2RY12, PABPC1, PABPC1L, PABPC3, PABPC5, PABPN1, PAICS, PALM2AKAP2, PANK2, PANX2, PAQR4, PARD3B, PARN,
PARS2, PARVA, PATJ, PBRM1, PC, PCCA, PCCB, PCDH1, PCMTD2, PCNX3, PDCD11, PDCD6IP, PDCD7, PDE1C, PDE8A, PDE8B, PDF, PDHA1, PDHA2, PDIA6, PDK2, PDK4, PDLIM5, PDLIM7, PDPK1,
PDPK2P, PDPR, PDZD4, PEBP1, PEX14, PEX2, PEX6, PFDN5, PFKM, PFKP, PFN3, PGK1, PGK2, PGLS, PGM3, PGP, PHAX, PHC3, PHF1, PHF10, PHF20, PHF3, PHLDA3, PHLDB1, PI4KB,
PIGB, PIKFYVE, PIN1, PIN4, PIP4K2A, PIP4P1, PITPNM1, PKM, PKN2, PLA2G15, PLAA, PLBD2, PLCD3, PLEKHH3, PLGRKT, PLIN5, PLLP, PLP2, PLPBP, PLPP6, PLPP7, PLPPR2, PLSCR1, PLXDC2, PLXNC1,
PNKP, PNO1, POLR1G, PPIL3, PPIP5K2, PPM1D, PPP1R13B, PPP1R14C, PPP1R17, PPP1R2, PPP1R2B, PPP1R2P1, PPP6C, PPP6R3, PPTC7, PPWD1, PRCP, PRDX1, PRDX3, PRDX5, PRDX6, PREB, PREP, PRKAR1A, PRKAR1B,
PRKCB, PRKD1, PRKD3, PRKRA, PRMT3, PRODH, PROZ, PRPF3, PRPF4, PRPF40A, PRR14, PSIP1, PSMA1, PSMA4, PSMA5, PSMA6, PSMA7, PSMA8, PSMB3, PSMC1, PSMD13, PSMG3, PTBP3, PTEN, PTGES2,
PTMS, PTPN11, PTPN4, PTPRF, PTRH2, PUS7, QARS1, RAB12, RAB13, RAB21, RAB23, RAB26, RAB27B, RAB30, RAB34, RAB3A, RAB3B, RAB43, RAB4B, RAB7A, RAB9A, RABGGTA, RABL3, RAC1, RALY,
RANBP17, RANBP6, RAPGEF5, RAPH1, RASAL1, RASAL2, RASGRF2, RASGRP1, RASGRP2, RB1CC1, RBFOX1, RBFOX2, RBM22, RBM39, RBM7, RBMX, RCC2, RCOR1, RELN, RETREG2, RGMA, RGS6, RHBDD1, RHOT1, RIF1,
RIOK3, RMC1, RMDN1, RNASE4, RNF112, RNF113A, RNF121, RNF126, RNF14, RPAP1, RPF2, RPH3A, RPL12, RPL17, RPL23A, RPL26, RPL26L1, RPL27, RPL36A, RPL36AL, RPL5, RPL7L1, RPRD1B, RPS14, RPS15,
RPS18, RPS20, RPS21, RPS27L, RPS3, RPS5, RPS6KA2, RPS6KA4, RPS8, RPS9, RPSA, RPSA2, RPUSD4, RRAGC, RRBP1, RSL24D1, RSRC1, RTCA, RTN1, RUSC1, RWDD4, SAE1, SAMHD1, SAR1A, SAR1B,
SBK1, SCAMP4, SCCPDH, SCN8A, SDHA, SEC13, SEC22A, SEC23A, SEC61A2, SEC61B, SELENBP1, SELENOI, SEMA7A, SEPTIN2, SEPTIN3, SEPTIN8, SERINC1, SERPINB1, SERPINB3, SERPINB4, SERPINB9, SESTD1, SETD1B, SEZ6L2, SF3B3,
SFPQ, SFR1, SGPP1, SH3BGRL, SH3BP4, SH3RF2, SH3RF3, SHISA4, SHISA6, SHKBP1, SIK3, SIPA1L3, SLC12A6, SLC12A7, SLC12A9, SLC22A4, SLC25A11, SLC25A13, SLC25A14, SLC25A15, SLC25A20, SLC25A22, SLC25A3, SLC25A32, SLC25A44,
SLC25A46, SLC26A6, SLC30A6, SLC35B2, SLC35D1, SLC43A2, SLC6A5, SLC7A11, SLC7A14, SLC7A5, SLIT3, SMARCA2, SMARCB1, SMARCC2, SMARCD2, SMG8, SMTN, SNAP25, SNAPC1, SNCA, SNRNP40, SNRPD2, SNTA1, SNTB2, SNU13,
SNX1, SNX19, SNX33, SNX4, SNX5, SOD1, SORBS1, SORBS3, SOWAHA, SP110, SP9, SPACA9, SPARC, SPAST, SPCS1, SPCS3, SPHK2, SPNS1, SPP2, SPRY2, SPRYD7, SPTB, SQOR, SRGAP2, SRP54,
SRP72, SRSF2, SRSF6, SRSF7, SSR3, SSR4, SSRP1, STARD3NL, STEAP2, STK11, STK31, STK32A, STRAP, STRIP2, STT3A, STUB1, STX18, STX5, STX6, SUCLG2, SUGT1, SUMO2, SUMO3, SUPT16H, SUPT5H,
SV2C, SYMPK, SYNJ2, SYNPO, SYP, SYT10, SYT6, TAB3, TAF8, TAGLN2, TANC1, TARS2, TASOR, TBC1D23, TBCB, TBK1, TBL2, TCEAL1, TCP11L1, TENM1, TENM2, TENM3, TFG, TGS1, THEM4,
THNSL1, THOC1, THUMPD1, THY1, TIMCC, TIMM17B, TIMM23, TIMM23B, TIMMDC1, TJP1, TLN2, TLR8, TM9SF4, TMED10, TMEFF2, TMEM120A, TMEM126B, TMEM135, TMEM143, TMEM14B, TMEM14C, TMEM14DP, TMEM14EP, TMEM198, TMEM266,
TMEM38B, TMPO, TMSB10, TNKS, TNPO1, TNPO2, TNR, TOMM20, TOMM5, TOMM6, TOMM7, TOP3B, TOPORS, TOR1A, TP53BP2, TP53RK, TPI1, TPM3, TPPP3, TPRG1L, TRAM1L1, TRAPPC12, TRIM32, TRIM33, TRIM34,
TRIP12, TRO, TRPC4AP, TSC1, TSFM, TSLIG3A, TSN, TSNAX, TSPYL4, TTC8, TTC9B, TTF1, TTLL12, TUBA8, TUBB4A, TUBB6, TUBGCP4, TUT1, TWF2, TXN, TXNDC17, TXNDC9, TXNL1, TYK2, U2AF2,
UAP1L1, UBA2, UBE2R2, UBE3B, UBE4B, UBL7, UBR4, UBXN1, ULK1, ULK2, UNK, UPF1, UQCC1, UQCRB, UQCRQ, URB1, USE1, USP21, USP3, USP9X, USP9Y, UTP3, UTP6, UVRAG, VAPA,
VAV3, VDAC3, VIM, VPS26B, VPS29, VPS33A, VPS4A, VPS52, VRK1, VSIG8, VWA7, VWF, WDFY3, WDR3, WDR45B, WDR46, WDR6, WDR7, XPO4, XPO6, XPOT, XXYLT1, YIPF4, YWHAB, YWHAG,
YWHAQ, YWHAZ, ZBTB18, ZC3H8, ZCCHC17, ZCCHC8, ZDHHC13, ZEB2, ZFPM2, ZFYVE21, ZNF281, ZNF706, ZNF777, ZNF827, ZNF830, ZYX
